BRD-K87909389_alvocidib_LNCAP_3_h_0.04_um
Homo sapiens, Harmonizome dataset LINCS L1000 CMAP Signatures of Differentially Expressed Genes for Small Molecules

Set type: small molecule perturbation
Association: gene-small molecule associations by differential expression of gene following small molecule perturbation
Measurement: gene expression by L1000 assay

Increased expression (46):
IGF1, AMMECR1, FOS, INHBA, QPCT, MPP1, PRDX2, SLC1A4, MUC1, AP2B1, CPVL, MAGEA6, SH3BGRL, SH3YL1, THSD7A, SFRP1, AKAP7, STEAP1, SCNN1A, CD9, AKAP12, RRAD, AREG, COL9A3, BCHE,
SLC4A1, C7, SRPX, KDM3A, DNAJC12, IGFBP2, STIMATE, TRIB2, FOSB, PLAT, PHKA1, LAMA3, EIF2S3, 1060P11.3, TCF4, PRKCH, PPOX, MAGEA3, CYFIP2, DST, RGS5

Decreased expression (80):
- AHR (aryl hydrocarbon receptor)
- AIM2 (absent in melanoma 2)
- ARID5B (AT-rich interaction domain 5B)
- ASS1 (argininosuccinate synthase 1)
- ATF3 (activating transcription factor 3)
- AURKA (aurora kinase A)
- AURKB (aurora kinase B)
- AUTS2 (activator of transcription and developmental regulator AUTS2)
- BACE2 (beta-secretase 2)
- BASP1 (brain abundant membrane attached signal protein 1)
- BTG1 (BTG anti-proliferation factor 1)
- CADM1 (cell adhesion molecule 1)
- CAV1 (caveolin 1)
- CBR3 (carbonyl reductase 3)
- CCNE2 (cyclin E2)
- CDC25A (cell division cycle 25A)
- CDCA4 (cell division cycle associated 4)
- CDK5R1 (cyclin dependent kinase 5 regulatory subunit 1)
- CDKN2AIP (CDKN2A interacting protein)
- CEBPA (CCAAT enhancer binding protein alpha)
- CEBPB (CCAAT enhancer binding protein beta)
- CEBPD (CCAAT enhancer binding protein delta)
- CEBPG (CCAAT enhancer binding protein gamma)
- CELF2 (CUGBP Elav-like family member 2)
- CXCL10 (C-X-C motif chemokine ligand 10)
- CXCL13 (C-X-C motif chemokine ligand 13)
- CXCL9 (C-X-C motif chemokine ligand 9)
- DDIT4 (DNA damage inducible transcript 4)
- DDX21 (DExD-box helicase 21)
- DKK1 (dickkopf Wnt signaling pathway inhibitor 1)
- DNAJB1 (DnaJ heat shock protein family (Hsp40) member B1)
- DPT (dermatopontin)
- EIF5 (eukaryotic translation initiation factor 5)
- GATA3 (GATA binding protein 3)
- GLUL (glutamate-ammonia ligase)
- GNAS (GNAS complex locus)
- HERPUD1 (homocysteine inducible ER protein with ubiquitin like domain 1)
- HES1 (hes family bHLH transcription factor 1)
- HMOX1 (heme oxygenase 1)
- ID1 (inhibitor of DNA binding 1)
- IER5 (immediate early response 5)
- IFRD1 (interferon related developmental regulator 1)
- IGFBP6 (insulin like growth factor binding protein 6)
- JUND (JunD proto-oncogene, AP-1 transcription factor subunit)
- KEAP1 (kelch like ECH associated protein 1)
- MAT2A (methionine adenosyltransferase 2A)
- MCL1 (MCL1 apoptosis regulator, BCL2 family member)
- MED17 (mediator complex subunit 17)
- MIS12 (MIS12 kinetochore complex component)
- MSL2 (MSL complex subunit 2)
- NET1 (neuroepithelial cell transforming 1)
- NFIL3 (nuclear factor, interleukin 3 regulated)
- NFKBIA (NFKB inhibitor alpha)
- NRN1 (neuritin 1)
- PFKFB3 (6-phosphofructo-2-kinase/fructose-2,6-biphosphatase 3)
- PIK3R3 (phosphoinositide-3-kinase regulatory subunit 3)
- PMAIP1 (phorbol-12-myristate-13-acetate-induced protein 1)
- PRR15L (proline rich 15 like)
- PTPRO (protein tyrosine phosphatase receptor type O)
- RGS1 (regulator of G protein signaling 1)
- RNASE1 (ribonuclease A family member 1, pancreatic)
- RND3 (Rho family GTPase 3)
- RRAS2 (RAS related 2)
- SAMSN1 (SAM domain, SH3 domain and nuclear localization signals 1)
- SCYL3 (SCY1 like pseudokinase 3)
- SOX9 (SRY-box transcription factor 9)
- SPATA2 (spermatogenesis associated 2)
- SULF1 (sulfatase 1)
- TFAP2A (transcription factor AP-2 alpha)
- TFAP2C (transcription factor AP-2 gamma)
- TOB2 (transducer of ERBB2, 2)
- TRIM36 (tripartite motif containing 36)
- TWIST1 (twist family bHLH transcription factor 1)
- TXNL4B (thioredoxin like 4B)
- WEE1 (WEE1 G2 checkpoint kinase)
- ZCCHC8 (zinc finger CCHC-type containing 8)
- ZFAND5 (zinc finger AN1-type containing 5)
- ZFP36L2 (ZFP36 like 2 zinc finger CCCH-type)
- ZNF217 (zinc finger protein 217)
- ZNF232 (zinc finger protein 232)
